CPC001 HCC515 24H-halcinonide-10.0
Homo sapiens, Enrichr library LINCS L1000 Chem Pert

Set type: genes differentially expressed after treatment with a drug or compound
Resource: https://clue.io/

Up-regulated or higher (92):
ADCY9 ADGRG1 ADRA1A AGO2 AOX1 APOBEC3A APOBEC3B ARFIP1 ARHGEF12 ARID5B ASCL1 ATOSB ATP2B1 ATP6V0E1 ATP8B2 ATXN10 B3GNT3 BEX4 BNIP3 BTBD2 BTF3P11 C11orf71 C14orf93 CACNG5 CCKBR
CCL18 CD3G CD44 CERS4 CLOCK CLSTN3 COPS7B COPZ2 COQ8A CSF2RA CYP1A2 CYP2E1 CYTH1 DBP DNAJA2 ECEL1 EDA EDA2R EHD2 EI24 ELAVL4 ESR1 ETF1 FBXL12 GNG5
GNL3L GOLGA1 GTF2H2B HNF4A IFRD2 IFT81 IL16 INF2 ING1 LAP3 LEPR LGI1 LOC100499177 MAPKBP1 NCK2 NFIB NOL3 NPEPL1 NPHP4 NQO2 OR10J1 PAGR1 PHKB PKLR PRCP
PRDX1 RASGRF1 RASGRP2 REEP4 RIPOR1 RPA1 RREB1 SCCPDH SHTN1 SMNDC1 SMYD3 SOX11 TBC1D1 TRIM13 WIPF2 WNT7A WSB2

Down-regulated or lower (170):
AAK1, ABCA5, ABCA6, ABHD5, ABHD6, ACOT13, ACSBG1, ACYP2, ADAM23, ADAMTS7, ADCK2, ADGRE3, ADI1, AICDA, AKR1C1, ALDH3A2, ALX3, AMD1, AMIGO2, AMMECR1, APAF1, API5, APOH, APOL1, ARHGAP35,
ARHGEF6, ARID1A, ASB1, ATAD2, ATP2B3, ATP2C1, ATP6V0C, ATXN7L1, AVEN, B3GALT1, BABAM2, BCAP29, BCAT1, BCLAF1, BICD1, BIN3, BRD3OS, BTN2A2, BUB1, C10orf95, CA14, CACYBP, CADM4, CALU, CALY,
CAPN10, CARMIL1, CASKIN2, CASP10, CBLB, CCHCR1, CCL18, CCL5, CD164, CD207, CD36, CD55, CD86, CDHR1, CDV3, CFLAR, CHD5, CHD8, CHRNA4, CIB2, CIZ1, CLEC11A, CLEC4M, CLINT1, CLN8,
CMAS, CNOT4, COL10A1, COL11A1, COL16A1, CORO1A, COX7C, CPNE6, CRB1, CREB1, CSPG4, CYLD, CYP17A1, CYP3A43, DCAF8, DCTN1, DCUN1D4, DEGS1, DHRS2, DICER1, DKC1, DNAJC12, DNTTIP2, DPT, DPYD,
DTX2, DUSP3, EGFR, EHMT1, EIF4B, EPAS1, EPB41L1, ERBB3, ERLIN1, FDFT1, FGFR2, FOLH1, FOXRED2, FUBP1, GABRP, GAPDH, GFI1B, GPATCH3, GPR161, GPRASP3, GZMK, H2AC8, H2BC8, HDC, HES1,
HEXA, HROB, IFNW1, LINC00574, LSR, LYRM1, MVB12B, NENF, NFIL3, NOSIP, NQO1, NR1H2, NR3C1, OLFML2B, OXCT1, PEA15, PIGB, PRB1, PROS1, PSME2, PUF60, PXN, RAC2, RFNG, RPN1,
SACK1E, SATB1, SH3BP5, SLC25A16, SLC37A4, SNHG20, SNHG32, SNX6, ST6GALNAC2, TCERG1, TFAP2A, TFDP1, TIMM17B, TMEM97, TOP2A, TRAPPC6A, ULK2, XPNPEP2, ZSCAN18, ZSCAN2
